# BRD-K93747373_HG-5-113-01_A549_24_h_1.11_um

Organism: Homo sapiens
Source: Harmonizome dataset LINCS L1000 CMAP Signatures of Differentially Expressed Genes for Small Molecules
Set type: small molecule perturbation
Association: gene-small molecule associations by differential expression of gene following small molecule perturbation
Measurement: gene expression by L1000 assay

Increased expression (37):
- 1060P11.3
- AGL (amylo-alpha-1,6-glucosidase and 4-alpha-glucanotransferase)
- ANXA1 (annexin A1)
- BEX3 (brain expressed X-linked 3)
- CD36 (CD36 molecule (CD36 blood group))
- CDKN1A (cyclin dependent kinase inhibitor 1A)
- CRABP2 (cellular retinoic acid binding protein 2)
- CYP4B1 (cytochrome P450 family 4 subfamily B member 1)
- DUSP1 (dual specificity phosphatase 1)
- EIF5A (eukaryotic translation initiation factor 5A)
- FRY (FRY microtubule binding protein)
- FRZB (frizzled related protein)
- GAS6 (growth arrest specific 6)
- H2BC5 (H2B clustered histone 5)
- HERC5 (HECT and RLD domain containing E3 ubiquitin protein ligase 5)
- ID4 (inhibitor of DNA binding 4)
- IFI27 (interferon alpha inducible protein 27)
- IFI44L (interferon induced protein 44 like)
- IFI6 (interferon alpha inducible protein 6)
- ISG15 (ISG15 ubiquitin like modifier)
- KRT19 (keratin 19)
- MAGED2 (MAGE family member D2)
- MMP7 (matrix metallopeptidase 7)
- MX1 (MX dynamin like GTPase 1)
- MX2 (MX dynamin like GTPase 2)
- NEBL (nebulette)
- P4HTM (prolyl 4-hydroxylase, transmembrane)
- PBX1 (PBX homeobox 1)
- PDZD2 (PDZ domain containing 2)
- PRG2 (proteoglycan 2, pro eosinophil major basic protein)
- RSAD2 (radical S-adenosyl methionine domain containing 2)
- SCGB1D2 (secretoglobin family 1D member 2)
- SCGB2A1 (secretoglobin family 2A member 1)
- SLC27A3 (solute carrier family 27 member 3)
- SULT1A1 (sulfotransferase family 1A member 1)
- TBX2 (T-box transcription factor 2)
- TNNT1 (troponin T1, slow skeletal type)

Decreased expression (47):
ADRB2, ARHGDIB, ASPM, CCNA2, CENPN, CENPU, CLCA4, CMAHP, COMMD8, CREB1, CXCL1, CXCL8, CYP1B1, EFEMP1, EVI2A, F13A1, GALNT1, GAP43, GPER1, HNMT, IGFBP5, KHDRBS3, KIF14, KLK11, LDHB,
LMO3, MAD2L1, MAN1A1, MCTP1, MKI67, NEK2, PCP4, PLOD2, PLPPR1, RARRES2, RBM3, RUBCNL, S100A8, S100A9, SNAP25, SPOCK1, SULF1, TGFBI, TPD52L1, VAMP8, VSNL1, ZBTB18
